Organism: Homo sapiens
Source: Enrichr library RNAseq Automatic GEO Signatures Human
Set type: genes differentially expressed between conditions of a GEO RNA-seq study

Up-regulated or higher (250):
KPNA2, CREG1, PRRC2B, NFKBID, SLC38A2, CD151, WSB2, APMAP, ZMIZ1, VDR, EVI2A, FAH, PILRA, PKM, ORAI1, CTSD, MED19, GSS, MTHFD2, GPR108, SLC1A4, SLC2A3, HPGD, ILRUN, PHEX,
KIAA1958, AGK, LACTB, PMP22, DCPH1, CXCL8, IL1B, AKIRIN2, KIAA0040, HSP90AB1, MED20, TMEM60, SEC62, ADORA2A, RAPGEF1, SLC48A1, DNAJB11, CD180, ABI3, USP3, GNA15, SYNGR2, PSMB5, CTSB, KEAP1,
IGFLR1, TMEM176A, RIT1, DNAJB9, STARD10, CD69, RNF185, SOCS3, TXNRD1, LYRM1, LRPAP1, SCAMP2, HLX, SURF4, ARL4C, GSTP1, LGALS1, SLC25A38, MCTP1, SOCS2, CDKN1A, CSF2RB, SEMA6B, PLK3, BIRC3,
CD44, SSH1, ARL6IP5, HEXB, NEU1, DDHD1, GADD45G, AC013461.1, RHOBTB3, MGAT3, E2F6, SLC7A11, PRDX1, SAE1, PPIF, SKIL, CD82, AURKA, CCL4, NDUFV2, TNPO1, DDX47, HCAR3, DBI, NFKBIA,
SLC25A25, PHF23, GPR35, SOCS1, NUDT5, PLEC, HINT1, ATP8B4, FADS3, DDX39A, USP14, PHTF2, CD83, SLC23A2, FLCN, GPR146, ARHGAP18, HMOX1, TGIF1, TESC, SLC3A2, SNX8, NDFIP2, PIM3, AOC1,
ABCF1, KLHL5, TBL1XR1, MCMBP, TMED1, VPS18, PRNP, TUBA1B, NFKBIE, RBM7, ZNRF1, CAPG, PRR5L, ZC3H12A, CCL2, SQSTM1, MAFG, LACC1, IFNGR1, TIPARP, SLC20A1, S1PR1, GRINA, NSMAF, PRDM1,
LINGO3, PLPP1, LPXN, DYNLT3, NSMCE2, PLPPR2, LAT2, CD84, CCND2, TUBG1, MVD, CCDC142, FMNL3, GFI1, DUSP3, RAB5A, PLD3, TBC1D8, VMP1, ST3GAL6, CCL4L2, IRAK1, DCUN1D3, TMEM205, IL10RA,
RELB, LMNA, NCOR2, PEA15, CRIM1, ICAM1, GGT5, SRXN1, PIM2, ARL8B, CLCN7, SLC6A6, NFKB2, TFE3, GPR160, SLC39A3, CTNS, TMEM176B, IL9R, TGIF2, PSMD14, CYTIP, SLC11A2, CCL3, GK,
IKZF4, PTPRJ, FPGS, QSOX1, TIPE1, ARRDC4, RNF144A, GNPDA1, ENO1, SLC4A2, SSR3, HCCS, SLC1A5, SLC25A19, CARD19, KCTD5, TRIM36, SH3TC1, MAD2L2, LRG1, DENND11, NQO1, TRAF3, SUCNR1, NFE2L2,
TRIM16, KLHL2, FTL, TNFRSF12A, METTL9, SAMSN1, FNDC3B, OSTM1, SLC25A33, RRP1, PLAUR, RAD23A, MAN2B1, KDM2A, IL13RA1, ABCC4, IL2RG, GCLM, LMO7, TMX2, EML4, GRK3, INPP5F, CTSC, UBA2

Down-regulated or lower (250):
ABHD2, ABTB2, ACRBP, ACSS1, ADAM19, ADAMTS7P1, ADGRE5, ADGRG5, AMPD2, AMZ2P1, ANKRD36B, ANKRD55, ANXA1, ANXA2R, APOBEC3A, APOBEC3C, APOBEC3G, AQP10, ARHGEF40, ARMH1, ATG16L2, ATP8A1, BACE2, BAIAP3, BATF2,
BBS2, BLVRA, BTD, BTN3A1, BTN3A2, BTN3A3, C3orf86P, C4orf33, CARD16, CARINH, CARS2, CASP1, CAT, CAVIN2, CCDC125, CCDC88C, CCN3, CD2, CD300A, CDKN2D, CEMIP2, CERKL, CFAP45, CHPF, CIDEB,
CLDN5, CLEC4C, COL9A3, CORO6, CPVL, CR1, CSF3R, CST3, CTC-479C5.12, CTSS, CXCR2P1, CYSLTR2, DDX60L, DEFA4, DGAT2, DGLUCY, DHRS9, DHX58, DIXDC1, DPEP2, DPY19L3, DUSP1, EAF2, ECE1, EHD3,
ENTPD2, ERAP2, ERGIC1, ERMP1, F12, F13A1, F5, FAAH, FAM110A, FANCA, FBN1, FBP1, FCGR3B, FGR, FSTL1, GADD45A, GAS2L1, GNAZ, GNG11, GNG2, GP9, GPR82, GSTM4, HEATR5B, HES4,
HIC1, HRH2, IFI6, IFIT2, IFIT3, IFT70B, IGHA2, IGHG2, IGKC, IL34, INPP1, IRAG1, ISG15, ITGA4, ITGA6, ITGB3, JADE1, KBTBD11, KIAA0513, LGALS9, LILRA1, LILRB2, LIPA, LIPN, LRRC17,
LRRC4, LRSAM1, LTBP1, LY6G6F, LY75, LYST, MAP3K7CL, MAPK3, MARK3, MCCC1, MEIS2, MGAM, MMRN1, MPEG1, MPP7, MSRB2, MT2A, MX1, MX2, MYCT1, MYZAP, NAA80, NBPF14, NCOA4, NEDD9,
NLRP12, NLRX1, NMI, NOTCH2, NRGN, NUAK2, NUDT16, NUP210, OAS1, OLFM2, P2RY13, P2RY2, PAQR8, PARP9, PBXIP1, PDE4D, PDLIM1, PEAR1, PF4, PFKFB4, PGM1, PHF12, PHOSPHO1, PLAAT4, PPOX,
PRDM5, PRIMPOL, PRKACB, PRKCB, PSD4, PSMB9, PYROXD2, RCOR3, RCSD1, RGL4, RGS3, RGS6, RIGI, RNASE2, RNASET2, RNF141, RPL21P123, RTP4, S100A10, SAMD9L, SCLT1, SCML4, SCPEP1, SELENOW, SELL,
SEPTIN11, SERPINB6, SFMBT2, SH3BGRL2, SLC16A14, SLC40A1, SLC5A9, SLC67A1, SMOX, SMPDL3B, SNX21, SP110, SPARC, SPATA6, SRBD1, SRGAP3, SSH2, STAT6, SVOPL, TAGLN2, TAPBPL, TCTA, TFF3, THBS4, TKFC,
TM7SF3, TMEM131L, TMEM71, TNFRSF10C, TNFSF10, TNFSF13B, TPPP3, TREML1, TRIM22, TSC22D3, TSEN34, TSPAN2, TTC22, TUBB1, TUBGCP4, UBA7, UBE2L6, UCP2, VAMP5, VCAN, XAF1, XKR8, XPO6, ZBP1, ZBTB42

Set: Eosinophils Il-3 Beta-Chain Il-5 GSE128027 3
Study: GSE128027
